CRCGN016_MCF10A.WT.HP_24H:C22
Homo sapiens, Harmonizome dataset Carcinogenome Chemical Perturbation Carcinogenicity Signatures

vorinostat 10.0 um perturbation at 24 h in MCF10A.WT.HP (Carcinogenome)

Set type: small molecule perturbation
Association: gene-small molecule perturbation associations by differential expression of gene following small molecule perturbation
Measurement: gene expression by L1000 assay

Increased expression (1000):
PRAF2 RAP1GAP ST3GAL5 WFS1 CEMIP2 ALDOC TMEM50A S100A4 PTPN1 POLD4 ANO10 FOXO4 HMOX1 PLA2G15 NUCB2 DYRK3 GNAI2 SSBP2 FGFR4 SKIC2 IGFBP3 PRSS23 SPAG4 CDPF1 INSIG1
DNAJB2 TBPL1 VAT1 RBKS PIK3R3 FYN CDKN1C IGF2R NIT1 GABARAPL2 UBE2L6 TIMP2 GAA CLEC16A ATP1B1 DNAJB1 SH3BP5 VPS8 NFIL3 SERPINE1 PRCP CASP9 AAMDC CARMIL1 APBB3
IFI6 TTLL1 ISG15 TUBB4A TM7SF2 STAT1 OCEL1 GNAI1 MOSPD3 TUBB2B H2BC21 GET1 HDAC5 SRP14 YIPF1 PDE6D EXTL2 BNIP3L DNM1 DYNLT3 PEG10 WHRN SPG11 CYB5R3 GLRX
NME7 FAM117A FAT1 CIB2 IZUMO4 CADM1 TRAK2 CSRNP2 COL21A1 CDK5 GDI1 WASHC5 CALCOCO1 WDR19 CTSA ARID5B ABHD6 TMEM184B OSBPL9 STXBP1 ALAS1 PBXIP1 ARHGAP29 RRAGA ROGDI
FIG4 ENAH PLD3 MMAB POLG2 SLC25A44 GSTA3 METRN CMTR1 MYL9 GOLGB1 STX1A CLDND1 GMCL1 RING1 ASAP3 NQO2 ABCF3 ID2 PSME1 TCFL5 PHKG2 SERTAD3 KIFAP3 LGMN
PPP2R5B P4HA2 HSD3B2 TMEM59 HCFC1R1 ATG2A CD3E CLTCL1 H2AC6 KIF5C PHC1 RAB3A RSU1 TXNRD1 SARAF TBX3 SDC3 BPHL SGCE BMPR2 STX12 SFXN3 NEDD9 TRIM62 INTS3
IDUA RMC1 MRNIP GRN P3H1 HECTD3 PCYOX1L GSTA1 HIF1A DUSP14 GOLGA7 CYB5R1 USP20 RTN2 RAB4B NIPSNAP1 TSNAXIP1 HMG20B SEPHS2 HADHB MFAP1 SCPEP1 NRCAM MARCHF2 ITFG1
DFFA ABCA7 DNAJC4 SERPINI1 WDR26 RAB31 MGST3 SLC67A1 NXPH4 BBS1 GULP1 MAPK3 MKNK1 AKTIP MAN2B1 EDNRB APH1B CSF1R CDIPT ATF3 INHA BBS9 CD55 CLDN9 EPB41L2
RAB8B JARID2 RAD17 IRF9 SPSB3 PIEZO2 NFS1 FXYD7 DGAT1 MYH9 HMGCL PRKCQ SPANXB1 SMPD1 MTCH1 TTLL3 WDR44 KCTD13 MAP1LC3B ABCD1 RAB6B SHC2 MCOLN1 TRIM52 SMARCA1
APBB2 ABCG1 OXSR1 DHX40 KIF3B CDK5RAP3 TANC2 EFHC1 MYLK HMBOX1 RASSF4 ACAD10 VPS39 STUB1 AHCYL1 IL11RA APOB CYP11A1 LZTR1 POLI WDR47 VIPAS39 SMIM29 HERC1 PCDH17
GTF2B VAMP7 PLXNB3 KDR WHR1 ARL17B ADRB2 HDAC3 TCTN1 HABP4 GDPD5 RNF11 PIGT SNAP29 WIPI1 ARHGEF18 LDHC ARL8B DOK7 MAST3 TRIB1 NR0B2 TUBG2 PLA2G6 AGER
RECK UBE4A TKTL1 KDM6B CSRP1 CATSPER2 RTN3 FNDC4 CRYZL1 KCNK3 RGL2 DNAL4 NOSIP ABLIM3 CCDC92 SDF2 PINK1 SIPA1 RTL8C MAOB SNCG PLPPR2 TMEM45A DXO SPANXA1
MMUT MAP3K3 NECAP2 SGSM3 MCOLN3 PIK3C2B DNAH3 IFNGR1 CYP17A1 ABCC10 MARCKSL1 MKLN1 ITM2C TRIM23 PGPEP1 CHMP5 PDZD7 RRAS NME3 FUT8 KIF3C MARK4 ZFP36 TCEA2 RAB26
HS2ST1 EIF4G3 NDRG4 AGBL5 DMPK MICU1 TRIM37 TNFSF9 REPS2 SYNGR3 SERINC1 TPST2 UGGT2 MMP24OS SMYD3 FAM8A1 SYTL2 DUSP10 FBXO42 RPS6KC1 GALT NR5A2 CUL7 SLC35E2B TMEM135
KRT2 IFT70A SORT1 MEGF8 ELOVL5 YIPF3 ARHGEF3 LOC112694756 ABCD3 PTTG1IP THBD IFT27 CHMP1B SMPDL3A TSC2 CNN3 LCMT1 NISCH DHX16 TSHZ2 PI4KA MAN2B2 COG4 APLP1 GSDMB
YPEL5 MACO1 ATP6V1E1 MIDEAS CHIC2 SEPTIN6 NPC1L1 MMD SPTBN5 DNAJB4 TMEM132A CYB5R5 SENP2 ALDH2 MTOR PCDH12 PCSK1N GNS PAIP2B ACLY ATP6V1B1 ZC2HC1A VKORC1 ATOX1 ATP6V0A4
GLO1 SH2D1A APBB1 FGF9 VSIG2 LRPAP1 ZER1 SNAP23 LIG4 STX5 VPS11 SFTPA2 OTUB2 NDRG3 CNKSR3 CHGA H1-2 ZNF467 PALLD MOCS1 HEBP1 SLC16A10 FRMPD1 SLC7A9 NR4A3
IFT81 MPC2 DHRS1 AADAC WWC3 ATP2B4 FNBP1L MTMR11 SLC6A16 ACKR3 TBX21 GALNT10 PMP22 SYT13 ANKZF1 KDM5B AFF3 RASL11B DLGAP4 TECPR2 NEK1 TMEM74B DZANK1 MMP19 TESK2
GDF11 CLBA1 DOCK1 MAPK8IP2 ATOSB CYB5A WBP1L CRADD ARFIP2 EID1 ZFAND3 NSF TUFT1 RNF34 NDFIP1 SIN3B DGKD FOSL2 SEMA6A ARMCX5-GPRASP2 PMM1 LSR PZP GPSM3 FARP2
TRIM45 MRPL33 TM4SF20 RNF103 DKKL1 APOA4 MAN1A2 ATP6AP2 CUTA ETNK2 STX7 SYT17 SERPINA5 SYP PSMD2 GTPBP2 FCHO1 MSX2 IFT20 SH3GLB2 GCC2 CLTC MAGEH1 SETD3 TMPRSS15
ITGA1 ADGRL1 GPR137B BTG1 RASGRP2 ZKSCAN5 PIK3C3 MTMR14 LMBRD1 FBXO2 TOX4 CD101 PTPRG BMAL1 RABAC1 GM2A ABHD4 NECAB3 ARSA GSTM4 GABARAPL1 SPATA7 SYNDIG1 SLC8B1 GNB5
MXD4 TTBK2 AP1B1 STN1 CHRNA9 SVEP1 DNALI1 ZBTB22 BBS4 CCS MSH5 CRELD1 NAA11 EGLN3 RAB17 LRIG2 INSIG2 MYH10 SLC19A3 VAMP3 COX7A2L IDH1 IAPP ITGAV SHARPIN
EHD2 SPSB1 GBX1 SCGN TMEM53 SPATA6 MAPKAPK2 LAMC3 GADD45B UBTD1 UPK1A SEMA3B ATP7A DMWD CCDC28A PPP4C TCIM LEPROTL1 JUND PHF1 USP8 SLC25A20 PACS2 APLNR NME5
PLAAT3 CYP21A2 PNRC1 CEP131 DCTN1 SLC22A17 TBC1D19 RRAGC SLC7A7 APPL2 DENND5B NRDC SPINK2 CDR2L HSFX2 OLR1 CDK11A NUDT2 GPC1 EPPK1 CBX4 STIMATE ZNF277 ZNF76 PGAP6
KIAA0513 CALCOCO2 SYN3 ICAM4 CLCN6 TSPYL4 EEIG1 HPSE DNAJC6 FGG DZIP3 NECTIN3 CRIP2 GZMM PWWP3A PDGFD HOMER2 ROBO1 HCFC2 PRKCH G6PC2 NDRG1 ERCC4 INTS11 PPFIA3
RRAGD KCND1 MAN1A1 SEMA3A FAM114A1 COL1A1 RGS11 DNM3 UVRAG KIDINS220 ASCC1 SNN THTPA BNIP3 ATG4B COG5 STAB2 CYP11B1 SERINC3 WLS FPGT HBP1 SLC30A9 ARL3 PPP1R16B
AGPAT1 HSPA1B BRAF TTLL7 FBXL12 SEC14L5 SCAPER KLF12 GRAP2 HLTF VPS13B DYNC2I1 GPATCH2L HIF3A SNIP1 DLX4 HECTD4 PLA2G2D DAB2 SRP54 LMCD1 CITED2 COX6A1 GRK5 EHD4
MAPRE2 SULT1A2 KIAA0040 PPP2R5A NAIP CFAP44 ZCWPW1 ACSBG2 ASMTL ADRA2C MMP1 ATP1B2 SEMA3G BCL9 SPAM1 NECTIN2 NBPF19 STUM ATP6V1A SYN1 TRIM36 SALL2 YIPF5 TPPP3 ETFDH
PCDHA9 RGPD1 GTF3C1 KLK1 IFT140 WDR5B PPP1R11 MAPRE3 PRSS2 HAL BABAM2 BEST1 WNT6 CHGB ITPRID2 RND1 KHDC4 CCPG1 CLDN5 ABCC2 IFT54 HINFP KLHL4 MARCHF3 RB1CC1
WDR7 NFKBIL1 ZKSCAN1 ABHD8 HSPA12A ABHD17A SRGAP2 GALNS CHKB TRIM24 NR4A1 ASCL3 ANKS1A VASH1 FAM114A2 RAI2 ENPP4 KIF17 GSTA4 FAM50A VAMP1 ARHGAP28 TOP6BL APOA1 SLC9A1
RHOC CD3D UNC5B TEX2 PHF21A EZR MBD1 ACBD4 TRAFD1 CHKA BBS10 LNX1 SNTA1 NDST1 ARHGAP17 PRRG1 FMNL3 MFGE8 FOSB CDKL3 SREBF1 GSK3B PFKFB2 CNPY4 RUBCN
CKB RET RNFT1 PELO SMPD3 PRDM12 LMTK1 NTRK1 CPT2 COPB2 SIK2 DGCR2 CTSF UNC45A MPC1 LOC102723713 ATP2B1 EPHX1 PSEN2 ADAP2 SLC10A2 ADCYAP1 TAF11 PLCG2 SLC23A1
PRSS58 SSR3 RUSF1 OGA CST5 REG1A SLC2A6 MUL1 SPATA2L KANK3 AFF4 OR2F1 ALPG ZNF331 SPAG16 KLC3 ZDHHC7 FAM131A NBPF10 NELFE SULT1C4 ROBO4 CHMP2A LTA4H L1CAM
ACTMAP AKAP4 SHC1 KCNMB4 FYB1 BEAN1 VNN1 TSPAN15 CHSY1 PLEKHO2 JAM3 SEMA6D BTNL8 EIF2D KITLG SLC8A2 RGN SH3GL3 HADHA STX2 MICALL2 SLC25A1 MTCL1 MFAP2 MINAR1
ERLIN2 ZNF862 KIAA0319L EIF3L CAP1 SGMS1 CAMK2N1 THEMIS2 NTS GABARAP TSPAN7 KATNIP EPAS1 TMEM127 PLXND1 PRKAR2B CCNL2 PM20D1 RASSF2 TMEM255A ACP3 PITPNM1 CAMLG PARD6B CYP19A1
MAPK8IP1 CELA2A HCN2 MYO16 NCK2 IFT52 DNAJC12 GAPDHS BSDC1 PHKB NGFR TAGLN GLT8D2 CTNNBIP1 ARAP1 VPS52 MPPE1 PRKAA2 PPIP5K1 MAF GPR37L1 CST2 CACNA2D2 PAPSS1 RNF5
CD7 FKBP1B PREPL ADAM10 CLIC4 PRAMEF12 GDAP2 SEZ6L2 FGF4 METTL25B RPS6KB1 ATP6V1D BCAM FAM90A1 FNDC11 IFT57 EXOC1 ARMCX3 ALS2CL TMEM134 MAP3K12 SPAG9 WDR25 KYAT1 IFI30
PALM2AKAP2 JOSD1 GSTM3 EIF4A2 CTC1 INTS9 PIGV CALU UBE4B ADAM28 PEX19 DAZL S1PR1 PPARGC1A ENO2 DHRS2 ELOB COG2 AMOTL2 CLCN3 FOS HEATR6 RCOR1 ACAD8 MYO5A
EHD3 FBXW11 UBE2H CENPT PLA2G1B HIPK1 DDX24 ALDOB ZMAT5 GC BAG6 KIF1B CEPT1 CNNM2 CSDC2 IL1R1 LANCL1 NCALD SH3BP4 RAB11FIP1 MRTFA NBEAL2 MBTPS1 HIVEP3 MCF2
EFCAB14 ZKSCAN3 INSR ACOT8 GRM3 EDIL3 RTF2 CCDC25 MXI1 ZNF345 STON1 NUCB1 PPT1 KHDRBS2 SH3PXD2A NDUFA2 LIN37 TM4SF4 PJA2 AKR7A2 OPTN FAM168A ERMP1 HIP1R SAGE1

Decreased expression (1000):
DLGAP5 PCNA CCNA2 DCK C1QBP NUP85 KIF4A CDC20 KIF14 PLK1 KIF20A UBE2C FABP5 CCNB2 PCBD1 ASPM KEAP1 DERA ADI1 CDK1 AURKA POLE2 NCAPH MAD2L1 TUBB6
KIF11 FOXM1 TTK BIRC5 HMGB2 TOP2A RACGAP1 CENPA CBR3 SUV39H1 CDC25B DEPDC1 SLC35F2 HJURP PSMB8 CKS1B SPAG7 CDK4 AURKB LMNB1 ZWINT HMMR STMN1 TPX2 TRIP13
MCM3 MYBL2 MSRA CDCA8 FBXO5 CDCA3 PBK PUF60 ECT2 KIF23 STAP2 CCNB1 HSPA8 CEP55 PRC1 MYC MCM7 PSMG1 NDC80 SPC25 MKI67 CHEK1 KRT14 ATF5 DBF4
GINS1 MRPS2 GINS2 BASP1 PIMREG TROAP ERCC6L KIF18B TIMM9 TACC3 MRPL12 FEN1 SHCBP1 TP53 CDKN3 PUS1 LBR TMEM109 DNAJC9 RPN1 VRK1 NEK2 KIF15 EXOSC8 TLCD3A
CENPN PLP2 RPIA FANCI GAR1 NAT10 FXN DCTD TMPO MCM5 GTSE1 MCRS1 NUSAP1 NSMAF RRM2 CDCA4 SORBS3 RFC2 KIF18A ANP32B TK1 MRTO4 PGM1 CLN6 NOP16
NEIL3 ELAC2 CENPU WDR43 H2AZ1 PSRC1 IMP4 OIP5 PSMB10 CKS2 CDT1 POLA2 TEX10 NUDT1 GLOD4 YEATS4 ACOD1 DKC1 SMNDC1 PARP2 DDX54 H2AX DPH2 MAK16 NMI
BORA RFC3 TSEN2 WDR74 DTYMK DEK SPAG5 BRCA1 IRAK1 YKT6 SMC4 PSMC6 TRMT5 SMAGP PFN1 HOXA10 CCNF BRIX1 HNRNPAB NUP54 CCDC86 RAN NUDT15 SNX5 HMGB1
TM9SF3 PMF1-BGLAP PPRC1 RAD51AP1 LPGAT1 CHEK2 METTL1 BDH1 HNRNPM PFAS TIPIN FOSL1 MCM10 GINS3 CENPE SPDL1 RYR1 RIOX1 PARPBP MRPL58 CHAF1B TCOF1 SKA1 HNRNPA2B1 NME1
POLE3 MCM6 SPRY2 MELK HSPD1 MRPS7 NIP7 MRPS16 DDX39A POMK SNRPA AIMP2 JADE2 PSMB6 ACOT2 SNRPA1 TCERG1 MRPL3 NOL8 MRPL15 NCAPD2 VBP1 NCAPG PTTG1 RPL39L
EIF5 PPIH FASN GEMIN4 DTL ISOC1 CEBPD HMGN2 DNAJC5 FGFBP1 MIS18A TIMCC CCDC59 SNRPB PA2G4 PCLAF PPP1R8 TEAD4 GADD45GIP1 ABCE1 MAPK13 FPGS LSM5 PHF2 DNAJC2
PDSS1 MORC3 AIMP1 KIFC1 ASPSCR1 AUNIP SINHCAF TIMM13 MICALL1 NCAPG2 CDC6 CKAP2 SQOR CENPM YARS2 BLCAP AKAP8 PUS7 MCM9 CRTAP YJU2 CTDNEP1 EFHD2 UBE2S SRSF3
TRIM28 ASF1B RRM1 RABEPK NFKB1 STAG2 SRSF2 MRPL23 SNRPF RRS1 STAT6 SYNCRIP FERMT1 AHSA1 MRPL9 CD58 MTHFD1 TSPAN4 REEP5 GTPBP6 CENPF PLK4 REXO4 IARS1 ORC6
CDC25A SPRR3 CD320 CNDP2 ALG5 SNRPG HEATR1 RFWD3 BAZ1A PTGES3 RXYLT1 NFKBIA RRP9 ELOVL6 POLR1G PSMC3 HOXA10-HOXA9 DNM1L BANF1 PALB2 FIRRM DONSON ANAPC1 MRPL17 EXO1
TDP1 VRK2 PSMD14 SMYD5 CHAF1A SLC35B1 NOL11 LRIG1 NXT1 AEN CASP3 POLD1 NOP56 ANXA1 PROSER1 SET HRAS KPNA2 MAPKAPK5 RCC1L DNMT1 NDC1 MZT2B SNRPE DSN1
HSPE1 PLEKHJ1 CBLL1 MMADHC PES1 SPOUT1 LSM7 ZCCHC10 THUMPD2 HAUS7 SRMS PAXIP1 VPREB1 DAZAP1 TRMO TIMELESS ATIC SMPD4 RCC1 DDX28 TBC1D2 NUP37 TRIP6 CTCF SOAT2
STIL NDUFB2 HMGA2 CCDC91 UMPS WDR12 SNRPB2 MCM4 DDX10 SLC39A1 NAE1 PUM3 SRSF7 ENOPH1 LSM6 SPRR1A XPO1 TFB2M TMEM243 CCT6A ERAP2 COX10 TUBGCP4 ARHGAP11A IFRD2
TTC27 PLOD3 UCHL5 GPSM2 RFC5 NPM3 NETO2 SF3B3 GGCT TWNK POLK CSE1L CENPX TMEM11 EBNA1BP2 CCT7 HNRNPH3 GALE PTPN20 ENTPD6 LSM3 PSMA3 WDR82 RRP7A NDUFS3
CD81 PPP1R14B MYH2 NOP2 POLR2D MTERF3 ITGAE TYMS GSTO1 TFDP1 ABT1 TRA2B NOC3L DDX56 HNRNPF APOBEC3A_B ITPA PAICS PTMA DCAF17 NSD2 GDF15 SCRN1 EOGT ANP32E
UTP18 DDB2 TMED1 LOC102724594 PAK1IP1 NIT2 SSNA1 ST20-MTHFS ZNF551 PSMD11 RBBP8 BUB1 DUT WDHD1 ISOC2 CDK2AP1 MGST2 GPN1 PTER SMC5 SLC25A2 PRRG4 LOC128966597 BARD1 SENP6
MRPS34 ARMC6 DHFR DDX18 GGH IPO7 PRMT5 POLR3E ZC3H4 NNT MYBBP1A NME4 CTSL APIP SYPL1 MAPKAP1 NME2 CNOT9 S100A8 RAB33B NLE1 TIMM23 REEP4 KANSL2 CBFB
ICAM3 DCTPP1 MRPL19 HERC6 NDUFAF4 F8A2 MTCH2 CTPS2 HOXA7 ST14 RAD51 EIF6 RAB25 RBMX PSMD8 SPRR1B RBM39 PDF SETD1B GJB5 BYSL RNPS1 HNRNPA3 RFC4 EIF4E
ENTR1 RAPGEFL1 DUS1L SRPRB AVEN RPS6KA1 DCPS ZWILCH VDAC1 REV1 PTBP1 LSM12 NELFB ESRP2 HSPH1 S100A2 HMBS EMG1 LPAR2 CCT8 SMARCB1 SAP30 TSKU PTPN9 KRT5
RBL1 CYCS RFX7 HMGB3 EMC6 CBX5 THG1L ANXA7 TWF1 ATAD2 TPD52L2 DNTTIP2 TRIM22 QTRT2 RIOX2 CYREN TMSB15C USP1 ENG ZCCHC8 ARHGDIB BID HELLS DNA2 LSM4
BMAL2 TFAM DPAGT1 SUMF2 SREK1 IGFBP6 PRMT3 KRT13 SESN1 SEH1L UXT MAGOHB OVOL2 PTPN3 NUP107 GFUS IL1RN SELENOT RASSF1 GSAP CCNO SNRNP40 PDCL3 SLC5A6 NOC4L
PMS1 PRMT1 GALP HOXA5 GMNN IRX4 SEPHS1 WDR18 SYNE2 CNTRL FJX1 S100A6 MCUB CTPS1 LRRC41 EPCAM PSMD5 ECPAS PRPF19 SRSF4 APOBEC3C STEAP3 GEMIN2 SMN2 CKAP5
PDS5A UCK2 MYO19 UFC1 FLOT2 AK8 LAMP5 MAPKAPK3 GART CASP6 C2CD5 EXOSC4 SF3A2 RAD23B NIF3L1 TIMM10 GTF3A EXOSC9 ZFP64 TUBGCP3 NHP2 MRPL11 TMEM267 SERPINH1 CCND2
HMGN1 BOP1 MTPAP EIF3B ANAPC10 HAUS4 CLUH TSSC4 TAF1A ESRP1 GALNT12 HPS6 CUL1 PRR11 CBX3 MRPL24 LANCL2 TAF5 NSMCE4A SPPL2A YRDC FIS1 NFKBIB EXOSC5 HNRNPD
HSPA14 MRM2 KRT6A MED28 HOXB7 MRPS35 SETMAR FBL GTPBP8 SLC25A13 IL4R INTS7 U2SURP WDR4 TIMM44 CSRP3 COA3 PPIF AGPAT5 URGCP CCT5 FKBP11 MRPL4 COX6A2 CDKN1B
MYBPC1 ADRM1 TSR1 DARS1 NUP62 NT5E CDX1 RANGRF POGK SNUPN FAM174C CDC25C PRKX GMPPB MCMBP TXNDC9 NOLC1 MAPK1IP1L TMX1 IFITM3 ADISSP CCT4 IPO4 KAT5 CCL13
USP39 CDC123 ZNF107 ZBTB24 PARP4 BCLAF1 TLK1 CAPN15 ZNF574 TMSB4X MPDU1 DSG3 ELP5 FUT3 SHMT2 CENPI RUVBL1 PMPCA RIOK2 GNL3 HEATR3 LRFN4 ACOT9 MRM3 LSM2
RPP25 CCT2 LY75-CD302 ARPC5L TACC2 ARFGAP2 HAT1 MZT2A CRTC3 ERH POLR3K COPS3 RPP38 MOK EIF1AY DEAF1 RBM14-RBM4 SLC25A5 TGFBRAP1 ADORA2B NOP14 RPP30 RIN1 VAV3 PSMC1
ENOSF1 MRPL35 ADGRA3 TTF1 EZH2 NUCKS1 FASTKD4 TFCP2L1 DSCC1 HNRNPDL BUB3 FNBP4 MYL2 FAM216A MPZL2 ADH5 FBXO7 RAB11FIP2 ZMYND11 IL1A CDK6 THOP1 MACROH2A2 MTHFD2 PNO1
CEBPG PHF11 PPP3CC PKP3 TFAP4 ILKAP HLF GALNT14 KARS1 KIF22 CCL19 PTS METTL4 SLC3A2 PCCB MRGBP UGP2 DCLRE1C IFNGR2 NCLN YTHDF2 PGAM4 METTL8 ITGB5 MRM1
SPINK5 PTPRZ1 NAA15 XRCC3 RNASE7 ALDH3A1 PSMA1 ARHGEF5 ASCC3 WSB2 HSPBP1 CUL5 HNRNPK TP53RK KANK1 DNAAF5 SETD6 PAF1 TPBG CUTC CCNJ RPA3 TRAF4 NIBAN1 ARL6IP1
KRT16 SNRPD3 ATP13A3 USP13 ERAL1 TMEM248 CNOT7 SLC43A3 ZBTB35 QTRT1 FAM32A ANAPC15 KBTBD2 NDUFAB1 POP7 SMARCA4 TOR3A ETV4 HDGFL3 PPP2R2A EIF4ENIF1 PAX6 BRMS1L MPO SAE1
UBAC1 PMEPA1 SPTLC1 RNASEH1 URB2 WDR77 NUP58 NUFIP1 GMPS FASTKD2 TUBB4B TPM3 RRP1B AGMAT CARM1 TMA16 BPNT1 SP3 UTP20 ACTA1 CCL18 AK4 ZNF207 DDIT4 POLR3D
DDRGK1 BUD23 MLST8 HOXB9 MRPL39 ZNHIT3 PRPF8 IGLL1 EVPL THOC6 CCDC81 HOMER3 PDCD5 MGMT FBXO17 EWSR1 MACROD1 PPP1CA SLC2A8 THOC1 THOC7 KLHL41 POLR1A MEPCE AXIN1
ARHGAP15 ING3 PFDN2 MBNL1 SFRP1 PRPF38B CYTIP ACTN2 PRPF40A SNRPD2 GOSR1 MYO5C SLC25A40 TARBP2 KRI1 E2F8 MLLT11 LARP4 CCT3 INAVA TOP2B LYPLA1 SPARCL1 PPIE XPO4
UFM1 GYG1 NIPSNAP2 NOL9 SLC39A4 CASQ1 KDM5D AKT1 TRMT11 DSC3 PYROXD1 ENOX2 KRT15 PSMD7 TUBA1B SLN SDAD1 MRPL46 MYL11 MOGAT1 CTSS MED27 RAD54B RBX1 SIGMAR1
RCN1 KLF5 KLHL36 DBR1 ATP5MC1 NCS1 PPP2R1A SLC1A3 CNBP TNNI2 LARP7 GUF1 ARTN NUBP2 CLDN8 ARHGDIA AEBP1 SACS KLK10 CHTOP MRPS18B HMGA1 PSMA2 AP5S1 ASXL2
